CPC012 HT29 6H-BRD-K03736784-10.0
Homo sapiens, Enrichr library LINCS L1000 Chem Pert

Set type: genes differentially expressed after treatment with a drug or compound
Resource: https://clue.io/

Up-regulated or higher (71):
SQLE, PLXDC1, HSPH1, BTD, LOXL1, CILP, APAF1, PODXL, CDKN2D, NFX1, CEP104, SRGN, APOE, CEP68, TFDP1, IER3IP1, IPO9, PODNL1, CACNA1B, NREP, AKAP8L, SRPK3, ATP6V0A1, EHD2, C5,
RNASEH2A, CLU, SLC30A10, DICER1, UBE2C, EDEM3, BMAL1, POLD4, PTK2B, MIA2, ETV2, NFIB, PPIA, VWA7, CTAGE1, CDHR1, PHGDH, RER1, ANXA2P1, KLHL21, FOXC2, PPP2R5D, EPOR, BIRC3, HOMER2,
AP2S1, BRAP, RIMS2, RFX1, JPT2, DDX4, PPFIBP2, WASHC4, RFPL2, SH3BP5, POU5F1P4, HSP90B1, CYP2R1, GYG2, BSPRY, ADH5, RHOV, SLC29A1, IGHM, PTMA, ALDH3A1

Down-regulated or lower (27):
- ADAMTS7 (ADAM metallopeptidase with thrombospondin type 1 motif 7)
- ARID5B (AT-rich interaction domain 5B)
- BMP1 (bone morphogenetic protein 1)
- CAB39 (calcium binding protein 39)
- CALU (calumenin)
- CD3E (CD3 epsilon subunit of T-cell receptor complex)
- CNOT4 (CCR4-NOT transcription complex subunit 4)
- CTTN (cortactin)
- DHX29 (DExH-box helicase 29)
- DNAH17 (dynein axonemal heavy chain 17)
- DNAJC22 (DnaJ heat shock protein family (Hsp40) member C22)
- DSN1 (DSN1 component of MIS12 kinetochore complex)
- GRB10 (growth factor receptor bound protein 10)
- GRIK3 (glutamate ionotropic receptor kainate type subunit 3)
- JADE2 (jade family PHD finger 2)
- LPGAT1 (lysophosphatidylglycerol acyltransferase 1)
- MAPKAPK2 (MAPK activated protein kinase 2)
- NPRL2 (NPR2 like, GATOR1 complex subunit)
- NUS1P3 (NUS1 pseudogene 3)
- PLCB3 (phospholipase C beta 3)
- PRKACA (protein kinase cAMP-activated catalytic subunit alpha)
- PTPRK (protein tyrosine phosphatase receptor type K)
- RECK (reversion inducing cysteine rich protein with kazal motifs)
- SMNDC1 (survival motor neuron domain containing 1)
- SPAG7 (sperm associated antigen 7)
- TDRD3 (tudor domain containing 3)
- ZMYM2 (zinc finger MYM-type containing 2)
